# resveratrol DB02709 human GSE36930 sample 3497

Organism: Homo sapiens
Source: Enrichr library Drug Perturbations from GEO
Set type: genes differentially expressed after treatment with a drug or compound
Resource: http://www.ncbi.nlm.nih.gov/geo/

Up-regulated or higher (285):
ACTR2, ACTR3, ADGRE1, ADGRG1, AGFG1, ALOX5AP, ANPEP, ANXA1, ANXA5, AOAH, APLP2, AQP9, ARF4, ARHGAP26, ARL6IP5, ARPC2, ARPC5, ARRB2, ASAH1, ATP1B3, ATP6V0C, ATP6V0D1, B2M, C1orf162, CAMK2N1,
CANX, CAPRIN1, CCL5, CCNI, CD164, CD36, CD3D, CD3E, CD3G, CD44, CD68, CD81, CD86, CD8A, CEBPB, CEBPD, CFL1, CHIC2, CHP1, CITED2, CLC, CNOT7, COPS2, COTL1, CPPED1,
CREBRF, CREG1, CSF3R, CSNK2A2, CST7, CTSS, CYP1B1, DAD1, DAZAP2, DDX17, DSC2, DUSP1, EGR1, EIF4G2, ELF1, EMB, ENTPD1, ERBIN, EVI2B, F8A1, FAM117B, FBXL5, FCGR2A, FCRL6, FGL2,
FOS, FPR1, GABARAP, GAPDH, GAPT, GATAD2B, GCA, GNB1, GNG10, GRAP2, HERPUD1, HLA-C, HLA-DPB1, HLA-H, HLA-J, HMGN2, HNRNPA1L2, HNRNPA1P10, HNRNPA1P33, HNRNPA1P6, HNRNPC, HNRNPK, HOOK3, HPS3, HSD17B11,
HSPA8, ID2, IFNGR1, IL17RA, IL2RG, IRAK3, ITM2B, KLF3, KLRG1, KLRK1, KRR1, LAPTM4A, LAPTM5, LCP2, LDHA, LILRA2, LOC283788, LOC285847, LOC399491, LOC613037, LOC653653, LOC728323, LPCAT2, LSM12, LTA4H,
LY75-CD302, LYZ, MAP1LC3B2, MBNL1, MED15, MEGF9, MIR223, MOB1A, MPLKIP, MSL2, MT1F, MT2A, MTPN, MXD1, MXRA8, MYBL1, NAA50, NAAA, NAIP, NAMPT, NBPF1, NBPF14, NBPF20, NCF2, NCK2,
NDUFA12, NFATC2, NIPSNAP2, NPIPA1, NPIPB3, NPIPB5, NPIPB9, NRAS, NSA2, NUDT4, OGFRL1, OSTC, OXA1L, P2RY13, PA2G4, PABPC1, PAPOLA, PARP8, PATL1, PCBP2, PCNP, PECAM1, PFN1, PGAM4, PGK1,
PHACTR4, PIAS1, PIK3R1, PKD1P1, PLA2G7, PLBD1, PLXDC2, PPP1CB, PPP1CC, PPP6C, PPT1, PRDM1, PRKAR1A, PRNP, PROK2, PRR13, PSMG2, PTENP1, PTMA, PTP4A2, RAB14, RAB31, RAB5B, RAB6A, RAB6D,
RAB7A, RAP1B, RB1, RBBP4, RGS2, RHOA, RNF38, RNU2-1, RPL18, RPL19, RPL21P28, RPL39, RPL41, RPL41P5, RPL5, RPL7, RPS10, RPS20, RPS23, RPS28, RPS3, RSL1D1, S100A11, S100A12, S100A8,
SDCBP, SEC63, SELENOF, SELENOT, SEPTIN2, SET, SHTN1, SLC15A4, SLIRP, SMAP2, SNORA22, SNORA23, SNORA71D, SNORD116-24, SNORD3D, SNORD45A, SNX2, SRP14, SRP72, SSR1, STK17B, SULF2, TARP, TGFBR3, THEMIS2,
TIMM10B, TKT, TKTL1, TM9SF2, TMA7, TMBIM6, TMED2, TMEM14B, TMEM170A, TMEM50A, TMEM59, TMEM71, TNFRSF1B, TNFSF13B, TOB1, TPM3, TPM3P9, TRAT1, TRGV5, TUG1, TXNIP, TYROBP, UBE2G1, UBLCP1, VAMP4,
VAMP7, VCAN, VIM, VMP1, YWHAZ, YY1, ZBTB44, ZEB2, ZNF813, ZSWIM6

Down-regulated or lower (315):
ACTG1, ACTN1, ADA2, ADGRE5, AHNAK, AHSP, ALAS2, ANXA6, APOBEC3C, AQP3, ARF3, ARF6, ARHGDIA, ARPC1B, ARRB1, ATP2A3, ATP2B1, ATP5MC1, ATP6AP1, BCL2L1, BIN1, BNIP3L, BTF3, C12orf57, CA1,
CBX5, CCL3, CCL3L3, CCR7, CD151, CD22, CD226, CD27, CD37, CD5, CD52, CD53, CD79A, CD82, CD83, CDC14A, CDKN1B, CHMP2A, CIRBP, CLU, CNN2, CNPPD1, CORO1A, CORO1B, CSNK1G2,
CST3, CTSW, CXCL8, CXXC5, CYTH1, DCAF12, DCAKD, DEFA3, DGKA, DNM1P46, DOCK8, DUSP11, DUSP7, ECE1, EEF1G, EEIG1, EGR2, EGR3, EHD1, EIF1, EIF2AK1, EIF3G, EIF3K, ELOVL1, ELOVL5,
EMD, EML4, ENO1, EPB41, ESYT1, FADS2, FBL, FCMR, FCN1, FERMT3, FGR, FKBP8, FUS, G0S2, GABARAPL2, GBP5, GGA2, GIMAP5, GIMAP7, GMPR, GNLY, GOT2, GPR132, GPX1, GRAP,
GUSBP1, GUSBP15, GUSBP2, GUSBP3, GUSBP9, H1-4, H2AC18, H2AC7, H2BC14, H3C11, HAGH, HBA1, HBB, HIGD2A, HIVEP2, HLA-B, HLA-DMB, HLA-DPA1, HLA-DQB1, HLA-DRA, HLA-DRB1, HLA-DRB3, HLA-DRB4, HNRNPL, HPCAL1,
HSPA1A, ICAM1, ICAM3, IER3, IFITM1, IFITM2, IGHA1, IGHD, IGHG1, IGHV3-48, IGKV3-20, IGLJ3, IL1B, IL2RB, IL32, IL7R, IRF1, IRF8, ITGB2, ITGB3, ITGB7, ITM2A, JAM3, JUNB, KIF2A,
KLF2, LCK, LDHB, LFNG, LGALSL, LILRA3, LRRC37A3, LRRC37A4P, LST1, LY6E, M6PR, MARCHF6, MARCHF8, MDH2, MKRN1, MPP1, MS4A1, NDUFS3, NDUFS5, NECAP2, NFKBIA, NFKBIZ, NME2, NOSIP, NR4A2,
NUDT21, NUDT3, NUP210, OSBPL10, P2RY10, P4HB, PARVG, PAX5, PEPD, PFN1P2, PI4KA, PIK3IP1, PIM2, PLCG2, PLEK, POLD4, PPBP, PPIAL4C, PPIF, PPP1R15A, PRF1, PRPF19, PSENEN, PSMB4, PSMB6,
PTBP1, PTGER4, PTPN6, PTPRCAP, QTRT1, RAB27B, RASGEF1B, RGCC, RHOC, RHOQ, RMRP, RN7SK, RN7SL1, RNA18S5, RNF19B, RNF213, RPL10, RPL11, RPL13A, RPL13AP5, RPL3, RPL30, RPL35A, RPL8, RPLP2,
RPS11, RPS13, RPS19, RPS2, RPS25, RPS9, RRAS, S1PR1, S1PR4, SBDS, SCAMP2, SCFV, SCIMP, SELENBP1, SELPLG, SERINC5, SERPINB9, SF3B3, SH2D1B, SIGLEC14, SLC25A37, SLC25A39, SLC25A6, SLC44A2, SLC4A1,
SMA4, SNCA, SNN, SNORA16A, SNORA20, SNORA3A, SNORA48, SNORA60, SNORA70, SNORA73A, SNORA7B, SNORD104, SNORD13, SNORD13P3, SNORD32A, SNORD33, SNORD35A, SNORD41, SNORD5, SNORD57, SNORD74, SNORD95, SOD2, SORL1, SORT1,
SPARC, SPN, SPTBN1, SRI, SRSF3, SRSF5, SSR2, STAT1, STRADB, STT3A, STX11, SUMF2, SUN2, TAP1, TAPBP, TENT5C, TGFB1, THBS1, TIMP1, TLN1, TMEM109, TMEM179B, TMEM63A, TNF, TRAPPC1,
TREML1, TUBB, TUBB1, U2AF1, UBB, UBE2J1, UBE2Z, UCP2, UFC1, UXS1, VDAC3, VOPP1, VSIG1, XBP1, ZC3HAV1

Study: GSE36930
